# Sequencing Pre-Treatment Primary Cervical GSE151666 1

Organism: Homo sapiens
Source: Enrichr library RNAseq Automatic GEO Signatures Human
Set type: genes differentially expressed between conditions of a GEO RNA-seq study

Up-regulated or higher (250):
DSN1, WDHD1, UBA52P6, NR1I3, AC025335.1, ORC1, KDF1, C3orf52, CENPP, TGFA, MSH6, IL22RA1, SHOC1, PERP, TLX2, SEC22A, SYCP2, DEK, BRME1, GINS1, RFC5, RASSF10, DUOXA1, RPA2, WDR53,
THEM5, TFAP2C, PRIM1, RARG, PPP2R3B, RIBC2, MCM5, OTX1, PRSS16, TRIM7, FOXD1, TCAM1P, CDC7, ADGRG6, COMMD2, ANXA8, ASCL2, ANKRD9, RHOV, CDK2, EBP, TTK, RAP2B, CRYBG1, PLP2,
NUSAP1, KNL1, TMEM171, DCST2, SYNM, MCM2, IL36R, SMC4, ISY1, KLF5, RFC4, ATAD2, HOXC6, MELTF, PTTG1, HNRNPA1P33, PRKXP1, DCST1, TNFSF10, GLTPD2, A3GALT2, SERPINB5, GPSM2, C2CD4D, EMP2,
IQGAP3, NECTIN4, GJB5, MGME1, PLEKHG4, SLFN13, TMEM54, PBX3, RNF212, F12, PPIP5K1, OTULIN, NETO2, IRX3, ATP1A1, KRT17, PER3, HSBP1L1, ETS2, NQO2, CLDN1, HOXC13, STYK1, SDR16C5, TK1,
IL20RB, FANCB, CDKN2B, CHAF1A, NUP62CL, PDCD10, NRM, KHDC1, RP11-564D11.3, TMEM38B, OIP5, PRIM2, PCNA, GJB3, GINS2, FHIP1A, GABRE, MRPL47, PLEK2, RBL1, PCLAF, MRPS22, RP11-20I20.1, SACK1D, POLE2,
TRIM29, ZWILCH, MCM6, ADCY9, RAB7A, DENND2D, LIG1, TMEM106C, RAD51AP1, CDKN2A, LY6K, MTAP, RMI2, PKP1, TMEM51, E2F7, HPSE, HAT1, SNX18P7, ZIC5, MBD2, PAK6, POLA1, PRC1, WDR76,
GMPS, PPP1R13L, CCDC92B, PIN4P1, ITGB4, STRCP1, OAS1, CDCA4, VMA21, KRT80, OAS3, DSC3, ARHGEF33, B3GNT5, LYPD5, HENMT1, MLF1, SFN, MCM4, HOXA4, ABLIM2, ST6GALNAC2, TNS4, CCNE2, NEURL1B,
MOB3C, RXRA, UBAC1, MAP3K6, RAD51, ACAD9, KHK, OTUD7A, TP63, ZNF311, CIDEB, BLCAP, CDIP1, DCLRE1B, NR1D1, PLCXD1, TMX1, CENPK, CD58, IRF6, GMNN, AQP3, RP11-145E5.5, DONSON, CAST,
CKS1B, PSMC3IP, S100A11, FAAP24, LIN9, SDC1, LTB4R, YBX2, NDRG1, PROM2, HELLS, FANCC, SDC4, MTMR1, CHAF1B, ELOVL7, TAGLN2, ABHD17C, BMAL2, PLSCR1, RFC2, LRRC1, FXYD3, DNAJC9, FOXD3,
DHDH, NIPA1, ACTL6A, MYO19, ZNF367, RHEBL1, HMCES, CLSPN, UHRF1, TCF19, DTL, SMC2, TIMELESS, F11R, SNX33, PIGZ, SMC1B, TMEM41A, FANCE, BLVRB, ANXA8L1, PRRG4, CDC50B, SHMT1, EGFR

Down-regulated or lower (250):
ZNF730, C2CD2L, PLXNA4, CERS1, VAT1L, SPRY1, NALF1, PTPRT, ZNF491, ALPL, CHGA, SMIM20, ZNF467, TTC28, DDIT4L, CXCL5, CADM1, PPP1R9A, ZNF280B, UPK1B, KDM6B, KCNH3, ACTR3B, ASRGL1, CEP164,
ORM1, MCHR1, CCNA1, NEU3, ZC4H2, PKHD1L1, ZNF66, S1PR2, EIF4B, IMPG2, RGS7BP, FBXO16, ADAMTSL1, ZNF610, CDH2, THBS4, PRAME, LIMS4, NEK6, ZKSCAN7, RHOBTB1, ENC1, PZP, MOCS1, NCALD,
ATP2B2, ZNF542P, FAM124A, DIRAS2, C11orf71, PRKN, KIF19, NEIL2, GRM2, AC108938.5, FGF18, KCNQ3, ZNF826P, TFF1, BAGE2, DNALI1, BEX5, LAMA1, SUSD2, PNMA8A, CXCR4, KCNH2, CTNNA2, CDH6, DLGAP1,
MORN4, DOK1, FGF14, ESRRG, KLHL14, PCDHA2, INHBB, LEF1, LRRC27, NHLRC4, SLAIN1, SOX17, CAPN9, B3GALT1, VPS37D, ZNF418, HDAC9, SLC43A1, PKDCC, GPR162, CD200, FGFR1, LRRTM1, SMAD9, RNF180,
PRR29, LRRC4C, ANK2, VIM, ADCYAP1R1, CLEC18B, ZNF880, LIF, SLC25A20, PHACTR1, ADAMTS9, PODXL, MAP9, CHST4, SNTB1, GUCY1B1, GJB1, TUNAR, ADAMTS8, CD1D, ZNF853, SULT1C2, SLCO5A1, ZNF93, CHN2,
SOX5, ITIH2, HKDC1, CRIPTO, NICOL1, MGAT3, TUBA1A, ELMO1, FOXA2, ACOX2, UNC13A, RNF123, CCDC170, BEX1, DACH1, CDC20B, ZNF134, SIAH3, CLEC18A, SCAND3, NRXN2, NDP, PARVB, NOG, PPP1R1A,
FAM171A1, FOXS1, PDZRN4, KCNN1, RP1, PTCH2, APBA2, KIF9, ZNF135, CCDC89, ORAI2, GAB2, SLC27A6, BRSK1, CDH18, COL26A1, NISCH, ARMH1, SYT11, HEY2, HSPA12A, DPF3, PAPSS1, PREX2, NPAS3,
SLC29A4, TMEM231, LINGO1, NHSL2, ALPG, GUCY1A1, CMTM7, SLC7A3, CUBN, SLC4A8, MYEF2, DLC1, CA8, SRSF8, RSPH10B, PKHD1, ASPNAT, VWCE, CAPS, SLC35F3, QPRT, CROCC2, GLYATL2, METTL24, ABHD14A,
DCLK3, CAPN6, RP3-454G6.2, CIBAR2, FOLH1, NFE2, LIMS3, HCN4, EPHA7, PHYHIPL, ZNF43, GRIK3, PLEKHB1, GRIK4, RCC2P6, FZD3, TBC1D16, PLCB4, RNF214, ZNF737, ZSCAN18, GPAA1P2, DCDC2, OGDHL, EFNB3,
PACSIN1, CADPS, PCDHB2, PABPC4, MEX3A, DIPK1B, SPDEF, TENM1, DNAAF1, MYRIP, IQSEC1, PCDHA11, THSD7A, STUM, AL365273.1, GABBR2, AXIN2, ZNF608, TRAM1L1, HYDIN, DLG4, HPX, TMEM178A, KIF1A, SLC13A3

Study: GSE151666
